Gene set: BRD-K07497357
Species: Homo sapiens
Database: Harmonizome dataset LINCS L1000 CMAP Chemical Perturbation Consensus Signatures
Set type: small molecule perturbation
Association: gene-small molecule associations by differential expression of gene following small molecule perturbation
Measurement: gene expression by L1000 assay

Increased expression (58):
PAICS DRAP1 FAM66D TLR4 SCGB2A2 TLR8 PHKG2 TFAP2C LHX6 CD302 CHAT ACSL1 ALK EEA1 MAP3K1 ANXA5 LILRB2 HLA-DOA SYNGR3 CDH2 GLDC INSRR LIPG LEPROT KCNK7
SLC10A1 NRG1 CHST12 ZNF263 BRD2 ZNF550 GARRE1 NKX2-1 IGBP1 CLEC4A TBL2 SLC22A1 DRD2 WFS1 SLC66A3 SYCP2 HS3ST3A1 IKZF1 KLKB1 FCN1 SULT1A2 MPPED1 SLC27A3 WDR33 TFF3
CHM NALF1 FETUB TG DCPS CNTNAP2 CCR8 DNAJC4

Decreased expression (32):
RUVBL1 ATP1A2 PSMD4 PREX2 CD2AP HS2ST1 DCUN1D4 CKMT2 PLA2G4A ENPEP CTNNB1 NUP160 PPP1R3C KALRN SOD2 GLUD1 TGFB3 YIF1B CTSZ AGPAT4 SLC6A8 FRS2 CD52 SLC22A11 UBA5
DIPK2B GAL3ST1 TRIP13 RALGAPA1 SLC2A6 MEIS2 ZNF35
